Set: LY75-CD302
Species: Homo sapiens
Database: Enrichr library LINCS L1000 CRISPR KO Consensus Sigs
Set type: genes differentially expressed after knockdown, knockout, mutation or overexpression of the named gene
Resource: https://maayanlab.cloud/sigcom-lincs/#/Download

Up-regulated or higher (246):
AADAC, AAMDC, ABCC4, ACOT7, ADAR, ADGRG2, ADIRF, AFF1, AIDA, ALDH1A2, ALDH5A1, ALDH7A1, ALG8, ANO1, ANXA3, AQP9, ARG1, ARG2, ARIH1, ARL4A, ARNT2, ASNS, ATP2B4, ATP6V1D, BANK1,
BCHE, BIRC3, BRD4, BRD8, BST2, BTG3, CALCA, CAV1, CAV2, CCL4, CCL5, CCNA1, CD40, CD55, CD81, CD8A, CD99, CDH1, CDH5, CDIPT, CFD, CHAC1, CHIC2, CHN1, CKB,
CLDND1, CLNS1A, COL5A2, CPM, CPT1A, CRCT1, CREG1, CRIP1, CSRP2, CTBP2, CTH, CWH43, CXCL10, CXCL11, CXCL13, CXCR2, CYP2C8, CYP4B1, DMTF1, DNAJA1, DNAJA3, DROSHA, DSC1, DSG1, ECHDC3,
EGFL6, EIF1AY, EIF2AK1, EIF5B, ELOVL5, ENTPD1, EPPK1, FAM111A, FGFR2, FIS1, FKBP11, FKBP4, FOXO1, FZD5, GAB2, GAPDH, GBP1, GC, GIMAP4, GLO1, GMPR, GOLGB1, GOLM1, GPR161, GPRC5B,
GREB1, GSTA1, GZMA, GZMB, GZMH, HAL, HMG20B, HOXD3, HSD17B4, HSPA4, HSPA6, HSPH1, HTATIP2, IFI27, IFIH1, IFT25, IGFBP2, IL1R2, INHBB, IQGAP1, IRS2, ITGA3, ITPK1, JCHAIN, KDM6A,
KDR, KIAA0232, KIFAP3, KLHDC10, KLK2, KLK3, KLK8, KLRF1, KLRK1, KRT1, KRT14, KRT18, LBH, LEF1, LIMS1, LYPD1, MAGEA4, MAPK1, MBOAT7, METRN, MICAL2, MICAL3, MIOS, MLPH, MOSPD1,
MSX1, MXI1, NARS2, NETO2, NFE2L3, NIT1, NKG7, NMU, NTS, NUDT4, OPN3, ORC1, PACSIN2, PAEP, PAK1, PAPOLA, PARP4, PCK1, PFKM, PHF20, PLA1A, PLAGL2, POGZ, PPM1A, PPP3CA,
PRAME, PRF1, PTGER3, PUF60, RAB13, RAB38, RAB5B, RALB, RALBP1, RAPGEF2, RAPGEF4, RBM47, RCOR1, RELB, RESF1, RNF10, RREB1, RSF1, RUNX3, SCGB1A1, SCNN1A, SDF2L1, SELE, SERPINB9, SFTPB,
SGPL1, SHC1, SHTN1, SIDT2, SIRT3, SLAMF7, SLC16A1, SLC16A5, SLC30A1, SLC7A8, SMCO4, SNX13, SORD, SOX17, SRD5A1, SSX1, STXBP6, SULT1C2, TAP1, TARP, TCTA, TDP2, TFAP2C, TGM2, THAP12,
TKTL1, TM7SF2, TM9SF3, TMEM106B, TMEM131, TMEM135, TPD52, TPST2, TRAF3, TRIM58, UBAP2, UBB, UBR4, USP18, USP7, WDR26, WIPI2, WT1, WWC3, XCL1, XK

Down-regulated or lower (247):
ABCC3, ABHD2, ACAT2, AFP, AHR, AK1, AK4, AKR1C1, AKR1C2, AKR1C3, ALOX5AP, ANGPT1, ANK2, AOC1, AOX1, AP1S1, ARHGDIB, ARMCX1, ATP1B2, BAALC, BAX, BHLHE41, BRCA1, C1RL, C3,
C7, CALB2, CALR, CAMP, CD164, CD36, CD4, CD59, CDK9, CDKN2C, CEMIP, CHGB, CHL1, CILP, CLDN10, CNR1, COL3A1, COL6A3, COLEC11, COPS7A, CORO1A, CPVL, CREB3L1, CRYAB, CTSD,
CTSZ, CXCL12, CXCL14, CYBA, DAB2, DACT1, DCN, DLC1, DLK1, DOK5, DPYD, DPYSL2, EDEM3, EHF, ENC1, ENPP1, ETFB, FABP5, FABP7, FAM107A, FAP, FCGBP, FKBP10, FOXC1, FST,
GABRP, GAP43, GAS1, GFAP, GMDS, GNAI1, GNAQ, GPX2, HAMP, HBD, HCLS1, HLF, HNMT, HPGDS, HS2ST1, HSD17B2, HTRA1, ICAM2, IDH2, IFFO1, IFRD2, IGFBP5, IKBKE, IL6ST, INSM1,
ITGB2, ITM2A, KAZN, KCTD12, KLHDC8A, KRT19, KRT23, KYNU, LAMP5, LCN2, LEPR, LGALS9, LIMCH1, LOX, LPL, LRRN3, LSP1, LTF, LYN, LYZ, MAB21L1, MAB21L2, MAN1C1, MANSC1, MAP3K5,
MAP7, MARCKS, MBD2, MGLL, MGP, MMP3, MMP7, MPC1, NDRG2, NFASC, NNMT, NPR3, NR2F1, NRCAM, NREP, NRP1, OXA1L, PADI2, PAMR1, PAX6, PCNA, PCSK1, PCSK1N, PDE8B, PDGFRA,
PDLIM3, PEG3, PERP, PKIA, PKM, PLCB1, PLEKHJ1, PLK1, PLLP, PLOD2, PLPPR4, PLSCR4, PMP22, PNMA2, POSTN, PPP1CA, PPP1R14B, PPP1R3C, PRKAR2B, PROM1, PRUNE2, PSD3, PTX3, QPRT, RAB14,
RBP1, RBP4, RBPMS, RCAN1, RECK, RELN, RFTN1, RHOBTB3, RNASET2, RRAGD, RRS1, RTN2, RUNX1, S100A8, S100A9, S100B, S100P, SAMSN1, SCD5, SCG2, SCRG1, SDC2, SEL1L3, SERPINA3, SERPINF1,
SGCE, SLC15A2, SLC2A10, SLC38A1, SLC4A4, SLC5A6, SLN, SNCA, SOX9, SPINK2, SPRED2, SPRY2, SRPX, SSBP2, STAC, STAR, STMN2, STS, SUMO3, SV2A, SYNJ2, TCN1, TF, TFCP2L1, TFPI,
THBS1, THBS2, THBS4, TIMM22, TIMP4, TM4SF1, TMEM176A, TMEM45A, TMEM47, TNC, TNFAIP6, TNFRSF11B, TNFSF13, TOX3, TPBG, TPM4, VAMP2, VCAN, VNN1, ZIC1, ZNF423, ZNF91
